Organism: Homo sapiens
Source: Enrichr library LINCS L1000 Chem Pert
Set type: genes differentially expressed after treatment with a drug or compound
Resource: https://clue.io/

Up-regulated or higher (35):
- FZD7 (frizzled class receptor 7)
- H2AC6 (H2A clustered histone 6)
- G0S2 (G0/G1 switch 2)
- TPD52L1 (TPD52 like 1)
- DPYSL2 (dihydropyrimidinase like 2)
- LGALS1 (galectin 1)
- H2BC4 (H2B clustered histone 4)
- ADAMTS5 (ADAM metallopeptidase with thrombospondin type 1 motif 5)
- GRIA2 (glutamate ionotropic receptor AMPA type subunit 2)
- AGTR1 (angiotensin II receptor type 1)
- NEFH (neurofilament heavy chain)
- BNIP3L (BCL2 interacting protein 3 like)
- BMP2 (bone morphogenetic protein 2)
- METRN (meteorin, glial cell differentiation regulator)
- FOXN3 (forkhead box N3)
- PHYH (phytanoyl-CoA 2-hydroxylase)
- JCHAIN (joining chain of multimeric IgA and IgM)
- IL32 (interleukin 32)
- CPB1 (carboxypeptidase B1)
- MYLK (myosin light chain kinase)
- TFF1 (trefoil factor 1)
- CIRBP (cold inducible RNA binding protein)
- DAB2 (DAB adaptor protein 2)
- VPS35 (VPS35 retromer complex component)
- GLS (glutaminase)
- GATM (glycine amidinotransferase)
- CYBA (cytochrome b-245 alpha chain)
- NTRK2 (neurotrophic receptor tyrosine kinase 2)
- AMIGO2 (adhesion molecule with Ig like domain 2)
- H2BC21 (H2B clustered histone 21)
- TXNIP (thioredoxin interacting protein)
- CLIC3 (CLIC family member 3)
- SERPINE2 (serpin family E member 2)
- H1-2 (H1.2 linker histone, cluster member)
- CD36 (CD36 molecule (CD36 blood group))

Down-regulated or lower (22):
- DOCK4 (dedicator of cytokinesis 4)
- EMP1 (epithelial membrane protein 1)
- VCAN (versican)
- BGN (biglycan)
- GALNT7 (polypeptide N-acetylgalactosaminyltransferase 7)
- CCDC86 (coiled-coil domain containing 86)
- KLK10 (kallikrein related peptidase 10)
- LCN2 (lipocalin 2)
- S100A9 (S100 calcium binding protein A9)
- FN1 (fibronectin 1)
- FABP5 (fatty acid binding protein 5)
- SLC34A2 (solute carrier family 34 member 2)
- PLAC8 (placenta associated 8)
- MUC16 (mucin 16, cell surface associated)
- NSDHL (NAD(P) dependent 3-beta-hydroxysteroid dehydrogenase NSDHL)
- COL1A2 (collagen type I alpha 2 chain)
- CRYBG1 (crystallin beta-gamma domain containing 1)
- SLPI (secretory leukocyte peptidase inhibitor)
- SLC25A14 (solute carrier family 25 member 14)
- MYB (MYB proto-oncogene, transcription factor)
- SLC39A8 (solute carrier family 39 member 8)
- CCL20 (C-C motif chemokine ligand 20)

Gene set: LJP008 MCF7 24H-PFI-1-1.11
